Organism: Homo sapiens
Source: Enrichr library LINCS L1000 Chem Pert Consensus Sigs
Set type: genes differentially expressed after treatment with a drug or compound
Resource: https://maayanlab.cloud/sigcom-lincs/#/Download

Up-regulated or higher (245):
GYG1, CHRNA3, CD81, ASCL1, SPON1, GAL, PALLD, SLITRK5, TBC1D8, CD1E, FADS2, SLC25A11, TFF3, SCD5, MFSD12, TMX4, SLURP1, AKAP12, NTRK2, PCGF2, MT1F, SCG5, GGCT, RPL36AL, LRRC40,
MT2A, SMCO4, CXCL12, LTF, G0S2, ZFPM2, BHLHE41, CHRDL1, SCG3, CCL19, COL4A3, CYP1B1, CSRP2, SLC12A2, DBI, ALDH2, ALDH3A2, PYGB, PLN, SIM2, ZFP36L1, HMGN3, SPOCK1, CCL21, PDLIM5,
NEBL, GNAL, IL17RB, GINS1, COL11A1, TMX1, LGALS8, HOXC10, NECTIN3, FADS1, GPRC5B, NUP85, OSBPL8, POLG2, LSM5, TXNDC9, MT1H, C7, VGF, ANK2, CD36, CILP, MED1, NPY, CCN3,
FGL2, MTF2, MRPS2, CHMP4A, PTEN, COQ8A, RARRES2, CXCL14, PIN1, CBX6, ID4, VDAC3, RPL39L, MLF1, PCCA, FKBP3, CDC20, GSTT2, SYT1, COG2, ALCAM, CTBP2, ALDH1A3, ACSL1, GPC4,
VCAN, PRUNE2, NDN, PUF60, HCFC1R1, CLGN, CRYBG1, GCH1, SEPHS1, ASPN, PLCB1, ALOX15B, CYC1, TIMM9, GPM6B, MT1X, HDHD5, DLD, MPDZ, GREM1, PCP4, IFT27, TCF7, HMG20B, PIP4K2B,
TLR4, CPS1, CRISPLD2, SCG2, SUSD5, VCAM1, RELB, CD9, ATOX1, GPR137B, DIAPH2, TYRP1, CDKN3, UCHL3, SEMA5A, TSPYL5, HMGCS2, DEGS1, TIMP4, CERS6, BOP1, SRD5A1, SMAD1, ZBTB20, IRF8,
PRPF40A, IL1B, COX6C, NNMT, POGLUT2, FSD1, TNIK, GUCY1A1, THBS4, SAMM50, MT1G, GHR, NAP1L3, SGCE, LTB, SYNDIG1, SLC30A9, FZD10, ZBTB18, TMEM176A, FHL1, EMX2, ENO3, PNN, APOD,
BCL2A1, SALL2, RPL26L1, EGR3, HOXC6, ECT2, OGDHL, GMFB, CUX2, COTL1, RCN1, NFIB, NMU, ZCCHC24, ACOT7, TBC1D16, GSPT2, MPO, TUBB2B, PLAAT3, TRPS1, CDH6, CPT1A, MAPKAPK3, RFC3,
PLA1A, APMAP, EXOSC4, QDPR, WWTR1, PAK1IP1, PPIF, KMO, OPHN1, FGR, ADCY2, FOXF1, PTBP2, PDGFC, FABP4, IQCK, CIRBP, PRKD1, GABBR1, CBFB, MPPED2, SCGB2A2, DPYSL3, TMEM97, NOX4,
MT1E, AOX1, FERMT2, FAHD2A, RTRAF, UQCRB, LGALS1, SLC12A8, IL27RA, TSNAX, DACH1, LSM8, TNS3, LAMP5, IL33, PPP1R1A, HMGCS1, HIBCH, MT1HL1, MYBPC1

Down-regulated or lower (247):
BRD2, CLDN4, DNAJC6, PLAC8, RABAC1, SOD1, MLLT3, RSRP1, CA2, PCNA, TENT5A, MFAP5, IER5, S100A8, S100A9, OSER1, CA12, CPB1, DNAJB9, ANPEP, EZR, CDC42, PDLIM1, CD46, LBH,
CALM3, FCGR3B, LAMTOR5, NRN1, CITED2, TGM2, KRT81, AQP3, CXCL8, SERPINH1, TSPAN13, LPCAT1, XAF1, TNFSF10, HK2, AMPD3, NR1H2, BTG1, MPZL2, SMCHD1, GPX7, YPEL5, COL4A6, ZNF185, RGCC,
PPP1R15A, KCNJ15, AKR1C2, LCN2, MUC4, CERS2, FXYD3, TGFBR3, FGG, ASNS, RASA4, RSAD2, KRT19, DNAJA1, CEMIP2, PLAGL2, ARPC1A, SAT1, UBE3C, PDE8A, FEZ1, CASP10, ABCG2, MBOAT7, PCSK6,
MDFIC, TTR, PLAT, PITX1, FGFR3, VPS37B, VPS72, HSPA6, BASP1, MED17, KRT23, EFNA1, CHI3L1, CRISP3, FN1, MICB, TGIF1, ADGRG6, HBZ, DUSP2, VLDLR, TCTA, MET, TCEA2, MELK,
TNFSF4, WWC3, ADM, IFITM2, STX3, KLHDC8A, ELN, IKZF1, SLC6A14, SELENOP, CD55, NEDD9, PAK1, LGALS3, GALNT12, SMAD7, GDF15, ARHGAP17, ODC1, GDPD3, TRAM1, HERPUD1, RASGRP1, CAMK2N1, TACC1,
PSCA, ZG16, ATF3, VAMP8, LPIN2, BAG3, CDKN2C, TES, AKR1B10, BAD, CALCOCO2, IFI44L, OAS3, NPRL2, CYP4B1, F2RL1, TUT4, COL2A1, ODAM, MYO1B, MYRF, IL6R, VGLL1, S100A11, IGFBP6,
GBP1, SCGB1A1, TSPAN1, TRIB3, CLDN7, ITM2A, DHRS9, TMEM59, TMEM41B, CAV1, VSIG4, ITGB4, GNAS, GABRP, CEACAM6, NT5DC2, S100P, JUP, COL4A5, NDNF, PMM2, PIP5K1B, MTUS1, WFDC2, PLXNA2,
FOXF2, MAMLD1, AQP1, SLC27A2, APBB2, SLPI, PTP4A1, LTBP2, MALL, ALDH1A1, FCGBP, COXFA4L2, IRF1, RTP4, INAVA, SELENBP1, MAN2A1, MAST4, MMP10, KRT13, NLRP2, PSMD10, GPRC5A, PAK6, AFP,
TUFT1, HIC2, NCOA2, HLA-DQA1, SMYD2, AKR1C1, LITAF, NT5E, DNM1, MUC5B, SMAGP, EIF2AK1, DTX4, RPN2, GPC3, LYZ, TPM4, GADD45A, HGF, BPGM, GPX2, IFRD1, IFI44, DPP8, TMBIM1,
SFTPD, TACSTD2, ICAM4, AGR2, BTG3, ISG20, ARHGDIB, DHRS2, AKR1C3, IFITM1, MSMB, CHMP5, PLCD1, IGF2BP3, MX1, SIK1, LTBP1, STK17A, UPK1B, APLP2, HBB, DENND1B

Set: Propylpyrazole
